# OTUD3

Organism: Homo sapiens
Source: CM4AI KOLF21J CRISPRi Gene Perturbation Atlas, Harmonizome

Up-regulated genes (284):
MACROH2A2, P2RX1, FOLR1, OLIG3, ST8SIA5, TPPP2, PRRT4, MBOAT4, NUDT4B, SYBU, CYP2E1, GALNT9, ZC3H11C, RBP7, REELD1, ALDH3B1, BTNL3, DRD3, MRPL43, POM121L2, UNC119B, CAMK2B, ACTG2, FABP7, VNN2,
TMEM102, GRIN1, PCDHGA2, CRYZ, PLIN4, SMPD1, SMPX, ZNF234, NMUR2, AVPR1B, GRM6, AMER2, ASAH2, CFB, TMPRSS11F, PLXNB1, PPP2R5A, BCL2L10, SLITRK1, ZBTB4, ZMYND15, MAPK15, ADAM8, GDF10, FETUB,
MINDY4B, APOL3, MED20, CERKL, FBXL8, TLE1, USP50, C1GALT1C1L, PHGR1, VWA3B, PTTG2, OR4D10, ADRA1B, TAL2, GPR20, AVP, DIMT1, MCOLN3, CD1C, CD5, PAPLN, POU3F3, GNG5B, HUS1, NANOGNB,
CACNA1G, TEX12, NELL1, TMC2, ADGRE3, H2AC12, KCNK9, ITGAM, H2AC1, ZBBX, KLHL6, C1QTNF9B, ANKRD33, SRSF2, TRPV2, SIRPB2, RYR3, EFCAB12, SNX31, KCNA7, MBP, GORAB, SERPINA6, SYCE2, VPREB3,
LAT, TLR1, VPS26A, TMEM100, LGALS14, DLX3, KLHL42, XRCC2, CDK20, SOX9, SIM1, IBA57, SSH1, CCDC158, FAM222A, GMPPA, PDE1B, MAB21L3, OPRL1, SLF2, PCSK1, RAB6A, DIO3, NOXO1, TCAF2,
POLR3D, DEPP1, NAGK, WEE2, PCDHB11, DUSP8, CCN5, PLAAT2, STIL, SIRPG, NUTM2B, SIX1, CER1, RHOC, KLHL9, IGFL3, OVCH1, ISLR2, GCSAM, DRC1, OXER1, CGB7, SUN3, MEIS1, ERMN,
CNTN1, MBLAC1, TPTE, LIPH, PDYN, ITIH2, DDX49, PHACTR3, ADH6, BTBD19, ULBP3, ODAD4, ALOXE3, TPRN, LMNTD1, MYO16, CLEC4G, LHFPL4, HGD, NME4, NGB, PRR29, WASL, C1orf74, BEX3,
AKAP14, SPSB4, RNASE6, CAPS, SHISA8, LMNB2, FAM216B, PLGLB1, OPTN, CD8B, IP6K3, SFTPD, MAS1, C13orf46, P2RX6, LORICRIN, LRR1, MYOM3, TOR1AIP2, RAD52, GYPB, RD3, SARM1, SMIM45, DMRTC1B,
CCDC24, GPHRB, KLRK1, GFI1B, UBE2S, CFAP97D1, LDHC, ERICH4, EREG, PIWIL3, PASD1, H4C13, ZNF106, SLC4A1, CACNA2D4, LOX, PLK2, NXPE1, ACAN, RASGRP3, PDCD10, QPCTL, GATA3, ABHD15, IGF1,
GYS2, ALG1, ARL5C, GSTT2B, PLB1, PARP11, PRH2, OR13A1, TAS2R40, SCN10A, LAIR1, TIGD3, ABCC11, GOLGA8M, WDR87, CLDN22, C1QL2, ROPN1L, GLP2R, TEX46, C10orf105, RNF113B, BARX1, C2orf80, FCGR2A,
CYB561D1, HTR3E, GREP1, VSTM2A, EPHX4, KIRREL2, PTH1R, TBR1, PLPP4, SLC12A3, WNT4, SCNN1G, GOLIM4, MAP1LC3A, ADGRG1, MRC1, MAG, COL19A1, EIF2S3B, FAM186B, FAM76B, COX16, CRIP2, ABRA, TBX22,
SFN, CD8A, PRMT1, RS1, VIT, ADGRD2, GLO1, PCDHA7, AKR1D1
